# Cholecalciferol-8 mg/kg in CMC-Rat-Heart-3d

Organism: Rattus norvegicus
Source: Enrichr library DrugMatrix
Set type: genes differentially expressed in rat or human cells and tissues after a compound
Resource: https://ntp.niehs.nih.gov/drugmatrix/

Up-regulated or higher (283):
Gpatch8 Pnpla2 Cblb Stmp1 Cdk19 Adamts1 Hspb6 Adora3 Tob2 Ppp3ca Csde1 Rai14 Rtn4 Mrpl45 Btg2 Pdpk1 Psma4 Rpp14 Aifm1 Abra Txlnb Scn4a Phlda1 Adipor2 Tor1aip1
Ednrb Cryab Cavin3 Etf1 Ube2b Hrg Fyttd1 Tsc22d4 Vps51 Pecr Ccdc86 Itm2c Ppp1r18 Zbtb7a Xirp1 Map2k1 Usp2 Hspb7 S100b Cacna2d1 Cdc42 Ctsd Atp2b1 Glod5 C17h6orf62-ps1
Trim63 Aqp7 Acsl1 HIST1H4B Adprhl1 Sert1 Mrps5 Med1 Mypn Trim72 Sertad2 Pdk4 Ube2g2 Nfib Dst Srgn Cyp4b1 Idh3g Utp3 Plaa Atp6v1c1 Thada Ddc Foxa3 Abi1
Cd47 Echs1 Cxcl1 Oxr1 Paics Dusp2 Lamp2 Ppp2ca Trib1 Herpud1 Oas1k Cisd2 Ppp1r3c Ccng1 Slc6a18 Cdh13 Stat3 Got2 Eif3a Slc4a4 Klf6 Dusp7 Dcn Pum1 Atp5mc3
C1qc Kcnk3 Pdlim5 Inpp4b Arhgef12 Lman1 Atf3 Bach1 Lrg1 Il6st Slc25a20 LOC120101643 Abcc1 Npm1 Ifit2 Ifit3 Tcp11l2 Cul5 Inhbe Mef2a Rxrg Hspa5 Psmd4 Clic2 Lamp1
Scn7a Msl2 Usp18 Lmcd1 Trappc5 Ak3 Irf2bpl Nf1 Csrp3 Cldnd1 Emc3 Rgs5 Rab8b Tmed7 Chd7 Gda Msi2 Sars1 Enc1 Tacr1 Hand1 Samd9 Psmd6 Junb Ints13
Mrpl18 Dapk1 Add3 Sdhb Cpd Hspa13 Nt5e Penk Retsat Sult1a1 Cavin1 Rab12 Ccnt2 Ahdc1 Pcmtd1 Mgat3 Slc7a9 Hipk2 Tsn Rnf166 Asic3 Mtmr9 Gadd45a Slc25a4 Anp32a
Faap24 Tnfrsf12a Pcmtd2 Cxxc5 Hip1 Casq2 Pgap6 Hmga2 Cdc50a Ckm Rhoa Gpr21 Peli1 Clu Zfp36 Tmem252 Rbm25l1 Nptxr Ddx6 Bmpr2 Plpp3 Fh Cyp51 Rock2 Brd2
Pts Cebpd Hnrnpa1 Smad5 Ifrd1 Baat Psma6 Wbp1l Gfpt2 Galnt2 Ybx1 Chst10 Cpne3 Myo9b Rrad Nlgn2 Cd36 Txnip Cdkn1a Map3k12 Txn1 Mtdh Tcf4 Mylk3 Apoo
Gpc1 Zeb1 Clpx Desi2 Pde4b Wdr37 Ube2g1 Copz1 Fitm2 Myadml2 Camk2g Ttn Maf Ldb3 Gbe1 Dnajb6 Secisbp2l Qki Mxd4 Klf7 Tpm4 Popdc2 Mmp2 Ctsl Srrm2
Palm2akap2 Depp1 Fgl2 Sertad1 Glul Pdia3 Gpihbp1 Banf1 Irf7 Prkaa2 Clcn1 Yme1l1 P4ha1 Pln Fos Tsc22d2 Klf9 C1qb Tsc22d1 Klf4 Ppp4r3a S100a9 Ccl2 Ivns1abp Magt1
Ddx24 Fhl1 Papola Atp5f1a Ghdc Ctss Cd63 Suclg1

Down-regulated or lower (317):
Acaa2, Acadl, Acadm, Acads, Acss2, Acta1, Actn2, Adamtsl4, Afg3l2, Agl, Akr1a1, Akt1, Akt2, Alas1, Alas2, Alkbh3, Ankrd10, Anxa5, Arhgap21, Arid2, Arl6ip5, Arl8b, Atp1b1, Atp5f1c, Atp5f1d,
Atp5mc1, Atp5mc2, Atp5mf, Babam2, Bcap31, Bola3, Bpnt1, Bri3, Bsg, Btbd1, Bzw2, C20h6orf136, Ca14, Calm2, Casq1, Cav1, Cavin2, Ccdc141, Ccdc80, Cd74, Cdc5l, Cfap20, Chchd3, Cltc, Cnot2,
Coa5, Col4a5, Col6a3, Copa, Cops9, Cox5a, Cox6a2, Cox7b, Cox8b, Cpt1b, Crat, Cs, Csrp1, Ctbp1, Ctdsp1, Cycs, Decr1, Dennd2b, Dennd5a, Dhrs11, Dhrs7c, Dlat, Dnaja2, Dnajc15, Dnpep,
Dpp7, Dram2, Dsp, Dusp3, Dync1li2, Dynll1, Ehd2, Eln, Fam120a, Fam89b, Fblim1, Fhl2, Flna, Fth1, Fundc1, G0s2, Gfm1, Gnb1, Gpx3, Guk1, Gypc, Habp4, Hacd1, Hadh, Hadhb,
Hcfc1r1, Hhatl, Hk1, Hmgn1, Hmgn3, Hopx, Hrc, Hsbp1, Hspa8, Htra1, Ibsp, Igfbp5, Immt, Inpp5a, Itga7, Ivd, Kank1, Kdelr2, Kgd4, Kiaa1191, Kmt2b, Lamb1, Lamtor1, Laptm4b, Larp4b,
Ldha, Ldhal1, Ldhb, Lhfpl6, Lix1l, LOC100125365, LOC494529, LOC690109, Lrpprc, Lsm5, Ltbp4, Luc7l2, Macrod1, Maf1, Marchf6, Mavs, Mdh1, Mdh2, Mfn2, Micos10, Mif, Miga2, Mlip, Mmp15, Mpc1,
Mrfap1, Mrpl16, Mrps14, Mrps23, Mrps24, Mrps33, Mrps35, Mrps7, Mrps9, Msrb1, Mtx2, Myadm, Mybpc3, Myh11, Myh9, Nap1l4, Ndfip1, Ndufa10l1, Ndufa5, Ndufb10, Ndufb11, Ndufb5, Ndufb7, Ndufb8, Ndufs7,
Ndufv2, Nek7, Nek9, Nexn, Nid2, Nisch, Nme2, Nnt, Nr0b2, Nrep, Ntmt1, Obscn, Ola1, Pacc1, Pacsin2, Pde4dip, Pdk1, Pdp1, Pgam1, Pgk1, Pgm2, Phb2, Phldb1, Phospho1, Phpt1,
Pitpnb, Pkdcc, Pkig, Pkp2, Plcg1, Plec, Pmp22, Polr2f, Ppfibp1, Ppif, Ppp1cb, Ppp1r14c, Prph, Psma2, Psmb7, Psmd12, Psme1, Ptgis, Ptp4a3, Rab3a, Rack1, Rangrf, Rbis, Rbm39, Rere,
RGD1561117, RGD1561181, Rin2, Rnf10, Rpl10, Rpl12, Rpl23, Rpl29, Rpl32, Rpl39, Rpl6, Rps11, Rps15, Rps17, Rps19, Rps20, Rps3a, Rps6, Rps8, Rpsa, Rraga, Rtl8a, Samm50, Sccpdh, Scp2,
Sdcbp, Selenof, Selenop, Sh3bgr, Shank3, Slain2, Slc12a7, Slc25a3, Slc38a2, Slc4a3, Sln, Smim3, Smim7, Smpd1, Snrnp27, Sorbs1, Sorbs2, Sparc, Spink8, Sptbn1, Stard7, Sugp2, Sulf2, Sypl1, Tagln,
Tagln2, Tfrc, Timm10, Timm13, Tln1, Tmcc2, Tmem134, Tmem14c, Tmem38a, Tmem41a, Tmem65, Tnni3, Tpm1, Tpm2, Tppp3, Tpt1, Trak1, Trak2, Trim35, Tsen34, Tspan12, Tspan3, Tuba1b, Tubb4b, Ucp1,
Uqcrc2, Uqcrh, Urod, Use1, Vdac2, Vdac3, Vegfa, Vegfb, Vim, Vps11, Wdr1, Wdr13, Wsb2, Xpo7, Ywhah, Zfand6, Zfp219
